# GSE220520 1 V 4 ETHANOL MOUSE

Organism: Mus musculus
Source: Enrichr library RummaGEO DrugPerturbations 2025
Set type: genes differentially expressed after treatment with a drug or compound
Resource: https://rummageo.com/

Up-regulated or higher (5):
Gpr62, Erich5, Spmip3, Nt5c1a, Shisa8

Study: GSE220520
